Set: CPC016 SKB 24H-BRD-K37865504-10.0
Species: Homo sapiens
Database: Enrichr library LINCS L1000 Chem Pert
Set type: genes differentially expressed after treatment with a drug or compound
Resource: https://clue.io/

Up-regulated or higher (57):
- CDADC1 (cytidine and dCMP deaminase domain containing 1)
- CDH3 (cadherin 3)
- COL1A1 (collagen type I alpha 1 chain)
- TRAPPC3 (trafficking protein particle complex subunit 3)
- NAXD (NAD(P)HX dehydratase)
- APMAP (adipocyte plasma membrane associated protein)
- CLPX (caseinolytic mitochondrial matrix peptidase chaperone subunit X)
- CASKIN2 (CASK interacting protein 2)
- GTF2H2B (general transcription factor IIH subunit 2B (pseudogene))
- ABCA5 (ATP binding cassette subfamily A member 5)
- SYK (spleen associated tyrosine kinase)
- CDK2 (cyclin dependent kinase 2)
- FAM53C (family with sequence similarity 53 member C)
- RRP8 (ribosomal RNA processing 8)
- ARID5B (AT-rich interaction domain 5B)
- KLHL27 (kelch like family member 27)
- CYB5A (cytochrome b5 type A)
- CDC14B (cell division cycle 14B)
- BATF (basic leucine zipper ATF-like transcription factor)
- DSG2 (desmoglein 2)
- PRP4K (pre-mRNA processing factor kinase PRP4K)
- C5 (complement C5)
- ABL1 (ABL proto-oncogene 1, non-receptor tyrosine kinase)
- CDC25B (cell division cycle 25B)
- RMC1 (regulator of MON1-CCZ1)
- NOTCH1 (notch receptor 1)
- ABHD4 (abhydrolase domain containing 4, N-acyl phospholipase B)
- CCNE2 (cyclin E2)
- OXA1L (OXA1L mitochondrial inner membrane insertase)
- DNAJC9 (DnaJ heat shock protein family (Hsp40) member C9)
- ENPP1 (ectonucleotide pyrophosphatase/phosphodiesterase 1)
- NMT1 (N-myristoyltransferase 1)
- GAR1 (GAR1 ribonucleoprotein)
- FN1 (fibronectin 1)
- PTK2B (protein tyrosine kinase 2 beta)
- FBN1 (fibrillin 1)
- RPA2 (replication protein A2)
- CCL25 (C-C motif chemokine ligand 25)
- TRIM13 (tripartite motif containing 13)
- AMZ2 (archaelysin family metallopeptidase 2)
- ATRX (ATRX chromatin remodeler)
- ALG8 (ALG8 alpha-1,3-glucosyltransferase)
- ARF4 (ARF GTPase 4)
- SYNGR3 (synaptogyrin 3)
- ESR1 (estrogen receptor 1)
- ACLY (ATP citrate lyase)
- AKR1C2 (aldo-keto reductase family 1 member C2)
- EP400 (E1A binding protein p400)
- DNMT3L (DNA methyltransferase 3 like)
- COPS7A (COP9 signalosome subunit 7A)
- FCGR2A (Fc gamma receptor IIa)
- ACTG1 (actin gamma 1)
- BCL10 (BCL10 immune signaling adaptor)
- DTNB (dystrobrevin beta)
- CBFA2T2 (CBFA2/RUNX1 partner transcriptional co-repressor 2)
- CFH (complement factor H)
- VWA7 (von Willebrand factor A domain containing 7)

Down-regulated or lower (57):
- ACSBG1 (acyl-CoA synthetase bubblegum family member 1)
- AKT1 (AKT serine/threonine kinase 1)
- AMD1 (adenosylmethionine decarboxylase 1)
- APOA1 (apolipoprotein A1)
- ATP6V1E1 (ATPase H+ transporting V1 subunit E1)
- BZW1 (basic leucine zipper and W2 domains 1)
- CA4 (carbonic anhydrase 4)
- CASP1 (caspase 1)
- CCND2 (cyclin D2)
- CD4 (CD4 molecule)
- CDC16 (cell division cycle 16)
- CDKN2D (cyclin dependent kinase inhibitor 2D)
- CHERP (calcium homeostasis endoplasmic reticulum protein)
- CHRNA4 (cholinergic receptor nicotinic alpha 4 subunit)
- COX7C (cytochrome c oxidase subunit 7C)
- CPA2 (carboxypeptidase A2)
- CTNND1 (catenin delta 1)
- DYNC1LI2 (dynein cytoplasmic 1 light intermediate chain 2)
- EXT1 (exostosin glycosyltransferase 1)
- FAM234B (family with sequence similarity 234 member B)
- GSTM1 (glutathione S-transferase mu 1)
- HDAC6 (histone deacetylase 6)
- HFE (homeostatic iron regulator)
- HLA-DMA (major histocompatibility complex, class II, DM alpha)
- IER3IP1 (immediate early response 3 interacting protein 1)
- IFI44L (interferon induced protein 44 like)
- KAT8 (lysine acetyltransferase 8)
- KCND2 (potassium voltage-gated channel subfamily D member 2)
- KCNS1 (potassium voltage-gated channel modifier subfamily S member 1)
- LINC01565 (long independently transcribed non-coding RNA 1565)
- LOX (lysyl oxidase)
- NALF2 (NALCN channel auxiliary factor 2)
- NPEPL1 (aminopeptidase like 1)
- NPHS1 (NPHS1 adhesion molecule, nephrin)
- NPHS2 (NPHS2 stomatin family member, podocin)
- NUP133 (nucleoporin 133)
- OR10J1 (olfactory receptor family 10 subfamily J member 1)
- PDE4DIP (phosphodiesterase 4D interacting protein)
- PIGB (phosphatidylinositol glycan anchor biosynthesis class B)
- PKLR (pyruvate kinase L/R)
- PLXNA1 (plexin A1)
- PLXNC1 (plexin C1)
- POP4 (POP4 ribonuclease P/MRP subunit)
- PPIA (peptidylprolyl isomerase A)
- REEP4 (receptor accessory protein 4)
- RPA1 (replication protein A1)
- RPL18 (ribosomal protein L18)
- RREB1 (ras responsive element binding protein 1)
- RRN3 (RNA polymerase I transcription factor RRN3)
- SOX11 (SRY-box transcription factor 11)
- SPINK2 (serine peptidase inhibitor Kazal type 2)
- TESK1 (testis associated actin remodelling kinase 1)
- TOMM34 (translocase of outer mitochondrial membrane 34)
- UBR7 (ubiquitin protein ligase E3 component n-recognin 7)
- WASF3 (WASP family member 3)
- XBP1 (X-box binding protein 1)
- YWHAE (tyrosine 3-monooxygenase/tryptophan 5-monooxygenase activation protein epsilon)
